Silenced gene: ZCCHC17
Species: Homo sapiens
Database: CM4AI KOLF21J CRISPRi Gene Perturbation Atlas, Harmonizome

Up-regulated genes (265):
SPAG7, OR52A5, KCNH4, NCF4, NRSN1, ROBO4, TNFAIP3, UGT2A1, ADRB1, ODAD1, HLX, LCAT, CAPN9, EYA4, B3GNT6, AQP7, TEX38, TNNI1, MS4A13, RASGRF1, GREP1, WDR62, C2orf81, GTPBP8, LCP2,
HMGA2, LGALS4, RBBP4, CHADL, CLDN18, SPRY4, TAS2R10, GPRC5A, HES3, SP7, TRPC7, CCNP, BMP8B, MUC20, LOC124902436, ZNF347, ZER1, OR56A1, ACER2, PRADC1, AHSG, PCP4L1, SAMD11, PSD2, EME1,
ZNF541, CFHR3, CYP2D6, NPIPA3, MAGEB1, PSKH2, TMEM86B, CES5A, PLEKHG7, GMNC, TLR8, SLC4A9, G0S2, SLC31A2, LYPD3, AKAP6, SPO11, SIDT1, PCDHB13, SLC6A13, GSDMD, SGMS2, AFAP1, SLC17A6, CA5A,
SLC2A3, SORCS2, HCST, NPIPA7, MEMO1, MFSD12, NFX1, APPL2, MEIOB, GPR4, LOC124906010, AGBL4, REP15, KCNJ12, CLCN1, C1QTNF7, PLCZ1, ZFR, PLA1A, EDAR, FOS, SLC39A4, KCNK3, PCDHGA12, KLK15,
PRCD, RPS19BP1, PITX3, DIO1, CTXND1, PRR5L, FBXO4, SERPINE3, KCNA5, KCNK15, MEOX1, RPA4, BAAT, RNF222, GFRAL, MT1M, SLC5A1, CCDC184, ZNF599, MN1, REM2, ATP6V0A4, SCARF1, UCP1, STARD10,
SUPT20HL1, SCUBE1, DCDC1, GATA6, VMAC, ARL5C, ASPA, ELL3, TMEM156, SSPN, PANO1, ADGRG7, TDRD9, NOL3, PAX7, FGFBP2, TBXA2R, CATIP, MEIOSIN, CSK, GJA4, ABI3, IGFL3, CCR3, GAD2,
CALCA, COL5A3, RMP64, FBXL22, TMPRSS11F, GTF2A1L, TBC1D3L, CRYBA1, UPB1, ANKRD65, ZNF677, CAGE1, MCHR2, ZNF98, TSPAN8, OLFML3, CIMIP4, PRH2, IL10RA, PSAPL1, KCNK13, SPINK1, LMO1, CXCL1, NLRP5,
UBXN10, PNMA6F, HAGH, KLHL41, DENR, SPRR2E, CHIT1, MTF2, HCK, PDCL2, TMEM215, CLEC6A, ZNF397, ZNF853, DAO, CYP4A22, C7orf57, FBXL8, CCR6, MYOCOS, ITPRID1, FAM131C, NPM2, CD274, HEY1,
HYAL4, ZNF837, XPNPEP2, DRD3, CD177, ICAM2, MTNR1B, ATP13A5, C1QTNF2, GNLY, NKX2-4, INSM1, OR2A25, ABCB11, SH3TC2, VSTM4, NOTCH4, GFI1B, CDSN, AGXT2, ZNF544, ULK4, APOH, SPINK14, GABRA6,
NIPAL4, SDR42E2, ENTHD1, MAPK11, SNX31, ELFN1, SLC25A46, PASD1, PSG3, TCEA3, SERPINA11, TLE6, C12orf43, SLC22A6, ZNF76, CTSF, AVP, EBF4, LIF, CD68, SOWAHB, OR9H1, IL18R1, TMEM176A, SLC6A4,
GOLGA8T, CATSPERT, FASN, ERVW-1, H2BW2, APOBEC1, UGT2B11, ABL2, LY6G6D, KCNG2, SLC22A7, MUC15, RNF135, SAXO4, THYN1
